Organism: Homo sapiens
Source: Harmonizome dataset GEO Signatures of Differentially Expressed Genes for Viral Infections
Set type: virus perturbation
Association: gene-virus associations by differential expression of gene following viral infection
Measurement: gene expression by microarray

Increased expression (300):
OBI1, DDX3X, ZNF436-AS1, COL10A1, VEZF1, RPS15A, ATF7IP2, POMT1, FAM222B, IFI27, SLC30A7, TNFSF12, HBEGF, LYG2, POM121, FAM76B, CCDC74B, BTBD18, CUL5, DTX2P1-UPK3BP1-PMS2P11, TMSB15B, HOXA7, SPACDR, ZNF649, NGRN,
SLC16A9, ZNF587, UBE2W, FRZB, MMD, FOSB, B2M, ANKRD18CP, DUSP6, TLE3, TENT5A, TBCC, LYN, HEXIM1, ATP6AP1L, PPP1R10, MAFB, FAP, IRX5, ARL2BP, POLG2, CPEB4, ENO3, AKAP8L, MGARP,
LOC646626, ZNF425, OGA, TAOK1, STRN3, HSPA1L, KCNJ14, ZNF322, LOC100506473, SPRING1, SGK1, SRF, UBE2B, AFTPH, ACTA2, SLC5A11, SNAI1, CDKN1B, GLCCI1, HP, MUCL3, PRRT2, FOXO1, SACK1E, SIX4,
MPZL3, ARLN, WIPI2, RPS27L, METAP2, SP3, DND1, MXD1, VPS26A, PPME1, FGF18, CXCR4, IER5, RPL36A, C1orf162, CXCL3, KDM5B, SYNE4, IDI2-AS1, CDC42EP3, PLAG1, CDH16, TOB1, CREBRF, RAB33A,
EFNB1, ING3, CNEP1R1, THAP2, MARVELD2, PRSS22, RPL15, ATOSA, SPOP, TMA7, FAM114A2, PMS2, LOC642236, PMS2P5, RLF, ZC3H12A, GCNA, GABRE, CCDC117, LOC100505592, LOC100507639, CD83, FUNDC2, PTP4A1, C2orf69,
H2AC16, NEK8, ATG4A, TICAM1, IGIP, ZSWIM3, SPDYE1, ANKRD37, ZSCAN4, RYBP, C5orf46, ZNF436, FBXO30, LINC00467, CPEB1, INHBA, PHACTR4, AVIL, SUN3, GARIN1B, PLIN4, LOC730961, GADD45B, CCL5, LOC157562,
IL6, CHP2, NAA35, AFF4, HVCN1, MKNK2, ACTG2, CHD8, WNK4, SFTA1P, ZHX1, MUCL1, AGAP10P, HEY1, H2BC12, PCGF5, REV3L, PPM1D, TMEM60, RGS2, RBMXL1, AGER, DLX2, TPST1, ZNF304,
APRG1, PPIEL, TAF1, TMOD4, FAM90A1, EXOC8, BCL6, SLC25A38, FBXL3, ACSM1, CREB3, TDG, WDR48, PRPH, MED26, PRDM6, TWNK, CXCL1, MANBA, ENO1-AS1, EPC1, YIPF5, INPP1, ELOA, C19orf18,
IMMP1L, EIF2S3, DCLRE1A, SDHAF4, CGGBP1, WDR53, CYLD, PURA, RNF216, CASP8AP2, UBE2L3, ZFAND2A, ZNF585B, FGF1, HCG18, TP53TG1, LOC100631377, ARL17A, ATMIN, PMS2P1, FOS, MAGOH, ATF1, PIP4K2B, ADM,
METTL21A, BRD1, ZBTB43, CUL3, WAPL, C1R, NR3C1, ZNF268, ABT1, COL11A2, GOSR1, TAF1L, POLR2K, CPT1C, IRX6, SNHG16, CDKN1C, MYL9, MBD1, USP15, HELZ, ID2, ZRSR2, MYH11, RGS16,
MYLIP, TAL2, GOLGA1, LHFPL4, CATSPERT, GMFG, LINC02880, DIO3OS, YTHDF2, ANKRD13A, AP1G1, AGBL2, LEFTY1, SLC25A25, ZDHHC7, DCP1A, CCDC59, REEP2, EPC2, SPDYE5, TSTD3P, RPS2P45, NFKB1, AMBRA1, CREBBP,
ZNF212, LOC399491, MT2A, SFXN4, OTOA, SLU7, SYCE3, LOC145837, CLP1, BCL7B, GUCY2C, DLX1, ZNF7, RC3H2, C11orf96, ZNF398, SCML1, NXF1, KIAA0319, LEPROT, RBM25, FBXO33, MTF2, DERL2, CRKL

Decreased expression (300):
MARF1 NDUFAF7 DSG3 JPT2 GATAD1 LOC100505502 DLGAP4 ALG1 PDCD10 MYO5C HSPA4 SCAI HS3ST1 LAMC2 LITAF CSTF2T DDX28 IST1 MFSD1 DNAH5 PBX1 SLC16A5 LOC100129034 LOC650293 OR2A7
ARFGAP3 ADAM23 TMEM245 LRMDA RNF217 PLEKHA7 EMC8 RARS1 STOML2 XRCC5 LRRC8A BIK RBM28 RPP25L MOXD1 ANAPC4 IL1RAP TBC1D19 WDPCP KCTD3 FUT2 TSEN34 CTDSP2 FBXO46 SND1
TGOLN2 SLC45A3 RRAGA VPS35 ERVMER34-1 SMARCA1 MARCKS CTNND2 ARHGEF37 RHBDD1 SYNM GOT1 STAU1 TACSTD2 SLC49A4 DROSHA CD164 MTHFD1 LRRC56 FDPS VCL SPC25 NDUFS1 TAX1BP1 CYREN
HEXIM2 PLCH1 SRPRA TPCN2 SLC38A1 ZNF691 CLMN PTPRK INSIG1 RIBC2 ARHGAP44 PMEPA1 NOL7 OS9 PCYOX1 ONECUT2 ZFYVE27 SEC31A ATP11A DDAH1 TBC1D13 ANXA11 KIFAP3 USP9X MSANTD4
GPR161 FOXP1 TJP1 ADCY7 FDFT1 ADCY3 GSTT2 MGP CHST15 PYGL ARF3 AIFM2 GLS DNAJC18 TBC1D1 OGT ANKHD1-EIF4EBP3 ERBIN TRIM59 ITGA6 CPNE4 TPR GIN1 NAGLU CCNB1
ROR1 TMEM87B MPZL1 XPR1 USP25 CD58 UNK CMTM8 HARBI1 RHEX COA3 LAMC1 BOLA1 UQCRFS1 IRF5 XYLT2 PHLDA1 PCNX1 NIF3L1 LAMB3 CD24 SLC2A1 MRPL46 KLF15 OSBPL3
CADPS2 TNFSF10 SLC29A1 DTL BLVRA AIG1 CDC42EP2 EPB41L1 DNAJC9 DCP1B RASAL2 NBR1 RRM1 SQOR CTNNB1 TMEM127 GPI CEACAM1 ELL ZNF613 PPP2R3A RMND5B TRAPPC12 ESRP2 DGCR2
GOLGB1 SLC41A3 RFC4 UCHL5 EPRS1 RNFT2 TBC1D9 DLGAP5 DESI1 RMI2 STEAP3 NOP16 C16orf95 ZNF622 HACL1 CALM2 DENND4C PMPCB SYT13 MRPL39 KNTC1 LRRC14 MSL3 MELTF PPFIBP2
HIBCH PHLDB3 LOXL4 RIOX1 ZNF879 FGFRL1 GMPS SCRN1 NRIP1 ZNF780A ANKRD6 EBPL ESRP1 ALS2 WRN RAPH1 CDC6 TRNAU1AP DLG5 NRDC PYGO2 MYOF KCTD19 CASP6 KIF15
ZC3H14 MRPS18B HLA-J GPATCH4 FADS1 C1orf116 NHSL3 HERC2P7 TMEM203 CTSC RAB11FIP1 SFT2D2 TARS1 OPA1 LBR KDM5A ELMO3 MPI PRC1 TXNL1 MPP1 VRK2 MAP3K7 ZNF165 MTREX
ATF4 DYRK2 CREG1 PGAP4 GLIS3 TULP4 DHX36 PTGR3 BZW2 KPNA4 DNAJC16 FIRRM RNF126 MORC3 SACS FAM50B RBFA WWP1 TMLHE GLB1 NONO KRT19 PPP3CA GUSB LAMA3
DDX47 MRPS22 LOC388242 KLHL36 AAR2 INTS7 TSFM PLCXD1 PWP1 HADHB BTN3A2 NHERF1 CARD6 EDARADD PEBP1 TCHH PLEKHA3 PUF60 MID1 INVS MRPL14 KTN1 RGL3 PTRH2 MRNIP

Gene set: A-Vietnam-1203-2004(H5N1)_24Hour_21865398_GSE28166
Study: GSE28166
Link: http://www.ncbi.nlm.nih.gov/geo/query/acc.cgi?acc=GSE28166
